# CPC002 PC3 24H-mebendazole-10.0

Organism: Homo sapiens
Source: Enrichr library LINCS L1000 Chem Pert
Set type: genes differentially expressed after treatment with a drug or compound
Resource: https://clue.io/

Up-regulated or higher (56):
NPEPL1, DTNB, WSB2, NQO2, SGF29, APOE, EHD1, REEP4, BMP10, CERS4, ACAP1, SYK, ARHGEF6, CEP104, AQP8, C1QB, SMYD3, DMWD, RPA1, DDX19A, HOMER2, ARIH1, PKLR, APBA1, CLDN15,
ANO1, GPAA1, ANXA11, CORO1A, APOA1, IL21R, CTBP2, EPOR, EMC7, PHKB, RREB1, UBE2C, IDS, CAV2, CYP51A1, LRFN4, ASCL1, CHD8, WNT7A, ERG, TAF1A, TAFAZZIN, PAX8, UGCG, IFNA2,
ATP6V0A2, CAPZA2, ANO2, CCL18, RAD50, OXCT1

Down-regulated or lower (60):
- ADGRE3 (adhesion G protein-coupled receptor E3)
- DNASE2 (deoxyribonuclease 2, lysosomal)
- ZNF132 (zinc finger protein 132)
- FXYD3 (FXYD domain containing ion transport regulator 3)
- IKBKE (inhibitor of nuclear factor kappa B kinase subunit epsilon)
- CALCRL (calcitonin receptor like receptor)
- CHIC2 (cysteine rich hydrophobic domain 2)
- PSMA2 (proteasome 20S subunit alpha 2)
- CTAG2 (cancer/testis antigen 2)
- EIF4EBP1 (eukaryotic translation initiation factor 4E binding protein 1)
- OXSM (3-oxoacyl-ACP synthase, mitochondrial)
- FOLH1 (folate hydrolase 1)
- MYL9 (myosin light chain 9)
- IPPK (inositol-pentakisphosphate 2-kinase)
- FN1 (fibronectin 1)
- CHN2 (chimerin 2)
- RUVBL1 (RuvB like AAA ATPase 1)
- CLTC (clathrin heavy chain)
- TM9SF3 (transmembrane 9 superfamily member 3)
- MAPKAPK2 (MAPK activated protein kinase 2)
- CNOT4 (CCR4-NOT transcription complex subunit 4)
- EDA (ectodysplasin A)
- CHRNA4 (cholinergic receptor nicotinic alpha 4 subunit)
- CASKIN2 (CASK interacting protein 2)
- FLJ42627 (uncharacterized LOC645644)
- ANK2 (ankyrin 2)
- SYPL1 (synaptophysin like 1)
- ACTB (actin beta)
- GRIN1 (glutamate ionotropic receptor NMDA type subunit 1)
- REEP5 (receptor accessory protein 5)
- AKR1C1 (aldo-keto reductase family 1 member C1)
- CDK4 (cyclin dependent kinase 4)
- CTRL (chymotrypsin like)
- CES3 (carboxylesterase 3)
- KIAA0319L (KIAA0319 like)
- BCL6 (BCL6 transcription repressor)
- CLN3 (CLN3 lysosomal/endosomal transmembrane protein, battenin)
- DOP1A (DOP1 leucine zipper like protein A)
- PIP4K2B (phosphatidylinositol-5-phosphate 4-kinase type 2 beta)
- FERMT2 (FERM domain containing kindlin 2)
- HFE (homeostatic iron regulator)
- CA4 (carbonic anhydrase 4)
- CEP97 (centrosomal protein 97)
- EFNA4 (ephrin A4)
- CALM1 (calmodulin 1)
- ZNF862 (zinc finger protein 862)
- BAIAP2L2 (BAR/IMD domain containing adaptor protein 2 like 2)
- IGFALS (insulin like growth factor binding protein acid labile subunit)
- TRAM2 (translocation associated membrane protein 2)
- ELF4 (E74 like ETS transcription factor 4)
- NAV2 (neuron navigator 2)
- IQGAP1 (IQ motif containing GTPase activating protein 1)
- DHX9 (DExH-box helicase 9)
- NRP1 (neuropilin 1)
- TARBP1 (tRNA guanosine 2 -O-methyltransferase TARBP1)
- DUSP3 (dual specificity phosphatase 3)
- CRISP3 (cysteine rich secretory protein 3)
- PHC1 (polyhomeotic homolog 1)
- HLA-DMB (major histocompatibility complex, class II, DM beta)
- LSR (lipolysis stimulated lipoprotein receptor)
